Gene set: CPC012 VCAP 24H-BRD-K35483542-10.0
Species: Homo sapiens
Database: Enrichr library LINCS L1000 Chem Pert
Set type: genes differentially expressed after treatment with a drug or compound
Resource: https://clue.io/

Up-regulated or higher (20):
- LMX1B (LIM homeobox transcription factor 1 beta)
- NOP14-AS1 (NOP14 antisense RNA 1)
- CCNC (cyclin C)
- CD8B (CD8 subunit beta)
- ADAMTS7 (ADAM metallopeptidase with thrombospondin type 1 motif 7)
- SLC35F2 (solute carrier family 35 member F2)
- RASGRF1 (Ras protein specific guanine nucleotide releasing factor 1)
- ARID4A (AT-rich interaction domain 4A)
- MFSD1 (major facilitator superfamily domain containing 1)
- MLN (motilin)
- BMP7 (bone morphogenetic protein 7)
- BMP15 (bone morphogenetic protein 15)
- CTSS (cathepsin S)
- TGM2 (transglutaminase 2)
- IGFBP1 (insulin like growth factor binding protein 1)
- ADCY2 (adenylate cyclase 2)
- ATP2B3 (ATPase plasma membrane Ca2+ transporting 3)
- NRF1 (nuclear respiratory factor 1)
- BMP3 (bone morphogenetic protein 3)
- IQGAP1 (IQ motif containing GTPase activating protein 1)

Down-regulated or lower (7):
AP2S1 CBLL1 CLDN18 PCLAF PRKACA PROS1 SPTAN1
